Organism: Homo sapiens
Source: Harmonizome dataset Carcinogenome Chemical Perturbation Carcinogenicity Signatures
Set type: small molecule perturbation
Association: gene-small molecule perturbation associations by differential expression of gene following small molecule perturbation
Measurement: gene expression by L1000 assay

Increased expression (28):
- CSK (C-terminal Src kinase)
- CCL2 (C-C motif chemokine ligand 2)
- HERC6 (HECT and RLD domain containing E3 ubiquitin protein ligase family member 6)
- UBQLN2 (ubiquilin 2)
- RPL39L (ribosomal protein L39 like)
- STAP2 (signal transducing adaptor family member 2)
- E2F2 (E2F transcription factor 2)
- CCNA1 (cyclin A1)
- GPATCH8 (G-patch domain containing 8)
- CCNF (cyclin F)
- FZD7 (frizzled class receptor 7)
- KCNK1 (potassium two pore domain channel subfamily K member 1)
- CCNH (cyclin H)
- GPER1 (G protein-coupled estrogen receptor 1)
- LCN2 (lipocalin 2)
- KIF5C (kinesin family member 5C)
- IKBKE (inhibitor of nuclear factor kappa B kinase subunit epsilon)
- BACE2 (beta-secretase 2)
- CYCS (cytochrome c, somatic)
- ADRB2 (adrenoceptor beta 2)
- TLR4 (toll like receptor 4)
- DNAJB2 (DnaJ heat shock protein family (Hsp40) member B2)
- ALDOC (aldolase, fructose-bisphosphate C)
- C2CD2 (C2 calcium dependent domain containing 2)
- VPS28 (VPS28 subunit of ESCRT-I)
- HTR1E (5-hydroxytryptamine receptor 1E)
- GATA3 (GATA binding protein 3)
- EPHA3 (EPH receptor A3)

Decreased expression (24):
- BLCAP (BLCAP apoptosis inducing factor)
- PECR (peroxisomal trans-2-enoyl-CoA reductase)
- ZNF586 (zinc finger protein 586)
- NT5DC2 (5'-nucleotidase domain containing 2)
- CCNB2 (cyclin B2)
- PEG10 (paternally expressed 10)
- GNAS (GNAS complex locus)
- GDF15 (growth differentiation factor 15)
- EGF (epidermal growth factor)
- PPP2R3C (protein phosphatase 2 regulatory subunit B''gamma)
- ZMIZ1 (zinc finger MIZ-type containing 1)
- TRIB3 (tribbles pseudokinase 3)
- KDM3A (lysine demethylase 3A)
- NGRN (neugrin, neurite outgrowth associated)
- CDC20 (cell division cycle 20)
- DSG2 (desmoglein 2)
- MAP4K4 (mitogen-activated protein kinase kinase kinase kinase 4)
- GDPD5 (glycerophosphodiester phosphodiesterase domain containing 5)
- ZNF8 (zinc finger protein 8)
- SLC35F2 (solute carrier family 35 member F2)
- ZNF304 (zinc finger protein 304)
- ACOT2 (acyl-CoA thioesterase 2)
- MAPK13 (mitogen-activated protein kinase 13)
- RBM15B (RNA binding motif protein 15B)

Set: CRCGN012_HEPG2_24H:N10
n-nitrosopyrrolidine 5.2 um perturbation at 24 h in HEPG2 (Carcinogenome)
